Organism: Homo sapiens
Source: Enrichr library LINCS L1000 Chem Pert
Set type: genes differentially expressed after treatment with a drug or compound
Resource: https://clue.io/

Up-regulated or higher (52):
KRT31 IFT122 MLEC EPHX2 COPS7B P2RY13 DDX31 CERK CYP2E1 CTNNAL1 MPP3 DTL COPS8 VAMP3 HUS1 RREB1 DYNLT3 PSG3 CPD RPA1 RELB FSD1 ATP1B1 ZNF493 REEP4
PRPF18 EXOSC4 FGA RTN3 MOG NPEPL1 WASHC3 CAPRIN1 IGHMBP2 MYCBP2 KLHL27 KCNJ5 HAVCR1 UCP3 TAF6 AIF1 TNFAIP8 AKAP13 KCNQ2 HUNK CPSF4 MRM2 AAK1 CHAC1 YME1L1
CDH3 TXNRD1

Down-regulated or lower (19):
ABHD5, AP1M2, ATXN7L1, C1orf159, CEBPE, CLDN7, COL8A1, COLEC11, DNAH17, DPT, DSCR4, GGA2, HCG4B, HHEX, NTRK2, OXA1L, UBE2J1, ZNF821, ZNF83

Set: CPC006 A375 24H-6-diazo-5-oxo-l-norleucine-40.0
